Organism: Rattus norvegicus
Source: Enrichr library DrugMatrix
Set type: genes differentially expressed in rat or human cells and tissues after a compound
Resource: https://ntp.niehs.nih.gov/drugmatrix/

Up-regulated or higher (350):
Pcca, Hddc3, Dnajc15, Ptcd3, Grpel1, Hdac6, Srrm2, Glod4, Atp6v1f, Itpa, Lyplal1, Pgcka1, Hdip1, Ghdc, Ndufb8, Smim26, Ndufs2, Gsta2, Sfr1, Ppp1r1a, Trpm7, Txnip, Acss2, Perp, Dcn,
Vdac3, Cox7a2l, Hadh, Sars1, Uba2, Txn1, Atp6v0b, Dync1i2, Pxmp4, Trnt1, Rps19, Gchfr, Auh, Acta2, Lamtor2, Mpc1, Dpp7, Nfe2l2, Nlgn2, Uqcc2, Sar1b, Cryz, Gadd45gip1, G6pc1, Atg12,
Cisd1, Tfrc, Ceacam9, Rps8, Nptxr, Ephx2, Sult1c2a, Acaa2, Tfam, C5h1orf210, Mrpl28, Scn4a, Tmem252, Memo1, Psma5, Uqcrh, Gsta3, Vegfa, Fam98a, Calml4, Tgoln2, Actl6a, Luc7l2, Nifk, Snrpel1,
Capn15, Rsrc2, Tmem14c, Spp2, Nudt7, Tceal9, Slpi, Sod1, Cfap20, Itm2c, Glul, Slc7a12, Chchd3, Capn9, Glyatl2, Mrfap1, Anapc2, Baat, Nat8f3, HIAT1, Kgd4, Dusp2, Churc1, Defb1, Mat2b,
Aldh6a1, Tmed2, Selenoh, Tceal8, Lsm5, Yrdc, Psmd6, C1galt1c1, Mrps35, Purb, Sorbs1, Cyp1a1, Cmbl, Hrg, Mrpl41, Stt3b, Brox, Sox18, Ccng1, Pfdn5, Mgmt, RGD1565157, Ran, Ubl3, Carhsp1,
Itprid2, Ehhadh, Mrps33, LOC494529, Eif5, Stn1, Wls, Gpha2, Idi1, Cand1, Rps20, Tpd52l2, Mrpl9, Ssna1, Pitrm1, Cyp51, Scp2, Hspa8, Mtx2, Cdc50a, Tnf, Popdc2, Cept1, Pnrc2, Apoo,
Gnpnat1, Hadhb, Pah, Acat1, Vamp4, Adora3, Washc3, Gclm, Atp6v1h, Chmp5, Rpl21, Ranbp9, Tacr1, Atp6v0e2, Tmed7, Asic3, Brk1, Pmpca, Bola1, Dao, Hprt1, Cd99l2, Hspe1, Rmi1, Pld2,
UGT1A6, Kdelr2, Aifm1, Rrp7a, Psma2, L3hypdh, Slc25a45, Mmp2, Mrpl15, Zfand6, Mdh2, Immt, Acsm2, Ndfip1, Ltap1, Glrx3, Kcna2, Acyp1, Psmb7, Selenof, Ndufb11, Timm10, Acadvl, C1h11orf58, Ndufv2,
Fbxo22, Ldhb, Cops4, Pdcd6ip, Wdr11, Glod5, Cox7b, Sub1, Pck1, Timm8a1, Npc2, Snx5, Pklr, Ndufa5, Rps6, Eif4e, Rbm18, G3bp2, Tarbp2, LOC690109, Ccl6, Ankrd13c, Pip5k1c, Rbp1, Park7,
Abtb2, Sec23b, Vnn1, Rps5, Xylb, Polr2g, Ctsf, Zc3h15-ps3, Lyz2, Bbs2, Fbxo9, Tmem50a, Fmc1, Mrps5, Serpini2, Dusp11, Lamb1, Rps10, Rhoc, Tmed10, Ddc, Acadl, Acaa1b, Gk, Pnp,
Ncbp1, Pecr, Plpbp, Spon2, Ppp2cb, Hypk, Inhbe, Akap4, Bri3, Dlat, Rbm39, Amfr, Tbca, St3gal6, Ibsp, Shmt2, Yipf1, Acadm, Atp5mc3, Dnaja2, Stmn1, Hnrnpk, Mgat3, Katnbl1, Decr1,
Pabir1, Cdv3l1, As3mt, Irak2, Egf, Mrpl32, Rbis, Taf11, Rnf128, Cstb, Gldc, Mrps7, Mrps30, Abhd8, Ccz1, C9h2orf69, Bpnt1, Atp1b1, Cdk1, Psmb4, Rfwd3, Clpx, Anxa1, Atp5f1a, Pacc1,
Gbe1, Farsb, Tnc, Uba3, Irf2bpl, Cct2, Plpp5, Ppp1cb, Tspan3, Lhpp, Nme2, Dus1l, Chordc1, Comt, Cox14, Rpl35a, Eif4a1, Fam120a, Hmgb1, Trappc13, Snrnp27, Rps17, Rai14, Cp, Col4a5,
Aldh3a2, Rbm3, Prpsap2, Tmem11, Hao2, Mterf4, Bckdhb, Smad5, Cdk11bl1, Dennd6a, Dapk1, Ppp4r3a, Vps51, Dram2, Uso1, Lrpap1, Slk, Suclg1, Ptpn7, Zfp746, Lage3, Adtrp, Eif3h, Tm9sf2, Slc35b3

Down-regulated or lower (250):
Abhd14b Acox1 Acsl4 Acy1 Agpat1 Agxt2 Ak3 Akr1a1 Akr7a3 Anapc5 Anxa5 Ap2m1 Apoe Araf Arid2 Atp5f1d Atp5mc1 Atp5mc2 Atp5po Atp6ap2 Atp6v1c1 Atrnl1 Bach1 Bckdk Bsg
C13h1orf115 C18h18orf32 C1qbp Calm3 Camk2n1 Canx Cbx6 Ccdc47 Cd63 Cd74 Ces1c Cfl1 Chd4 Cisd3 Cndp1 Cnpy3 Coa5 Col4a1 Copa Copb2 Copg1 Cops9 Copz1 Cotl1 Cox5a
Cpq Crtap Cryab Crym Csde1 Ctbp1 Ctdsp1 Cth Cuta Cxxc5 Cycs Cyp2e1 Cyp4a8 Dcxr Ddx6 Degs1 Dek Dgkg Dio1 Dpp4 Dstn Dusp7 Echs1 Eci3 Eef1b2
Eef2 Eif4g2 Epcam Eps8l2 Erp29 Ethe1 Etnk1 Fbp1 Fbxw11 Fmo1 Fmo3 Folr1 Galnt11 Gatm Gclc Gdi2 Ggh Glb1 Glmp Gpx3 Grn Gstt3 Haao Hand1 Hipk1
Hmgn1 Hnmt Hsbp1 Hsd11b2 Idh3g Igfbp5 Igsf11 Isyna1 Jup Khk Kiaa1191 Lamp1 Lamp2 Lamtor1 Ldha Lrp2 Lrpprc Ltbp4 Macrod1 Maf1 Mbd3 Micos10 Mif Mpst Mrpl17
Mrps16 Mrps25 Msrb1 Myh9 Ndrg1 Ndufaf8 Ndufb10 Ndufs7 Nedd4 Nherf1 Ninj1 Nit1 Nit2 Npm1 Nr2f6 Nrep Nudt14 Osgin1 Oxa1l P4hb Pbld1 Pccb Pgam1 Pgk1 Pgrmc1
Phb2 Pkig Plac8 Plekhb2 Plpp2 Pmm2 Pnpla2 Ppp1cc Ppp2ca Ppp2r1b Prdx1 Prdx2 Prelid1 Prph Psma1 Psmb3 Psmc4 PTHR1 Pts Pttg1ip Pyroxd2 Rab11a Rab29 Rack1 Rere
RGD1561181 RGD1564906 Rheb Rhot1 Rmnd5a Rnasek Rnf10 Rnf5 Rpl10 Rpl10a Rpl12 Rpl23 Rpl29 Rpl39 Rps15 Rraga RT1-Da Sat2 Sdhb Selenbp1 Selenop Serp1 Serping1 Sert1 Sf3b2
Sgta Slc17a5 Slc19a1 Slc22a12 Slc22a18 Slc22a2 Slc25a10 Slc25a3 Slc27a2 Slc37a4 Slc38a2 Slc3a1 Slc48a1 Slc6a8 Smpd1 Snx3 Sparc Spp1 Sptbn1 Src Srsf5 Stmp1 Sumo3 Taldo1 Tardbp
Tff3 Thada Thnsl2 Timm13 Tln1 Tmbim6 Tmem176a Tmlhe Tns1 Tomm22 Tpcn1 Tpm4 Tpt1 Trappc1 Trim28 Tst Tuba1b Tubb4b Uap1l1 Upb1 Vdac2 Vkorc1 Wbp2 Wdr83os Ybx1

Gene list: Simvastatin-1200 mg/kg in Corn Oil-Rat-Kidney-1d
